# CPC012 NPC 24H-BRD-K74797618-10.0

Organism: Homo sapiens
Source: Enrichr library LINCS L1000 Chem Pert
Set type: genes differentially expressed after treatment with a drug or compound
Resource: https://clue.io/

Up-regulated or higher (85):
- IGHM (immunoglobulin heavy constant mu)
- NEU2 (neuraminidase 2)
- BAZ2A (bromodomain adjacent to zinc finger domain 2A)
- PHGDH (phosphoglycerate dehydrogenase)
- FOXF1 (forkhead box F1)
- NEMP1 (nuclear envelope integral membrane protein 1)
- CCND2 (cyclin D2)
- PSMB5 (proteasome 20S subunit beta 5)
- CD80 (CD80 molecule)
- MLNR (motilin receptor)
- RERE (arginine-glutamic acid dipeptide repeats)
- SPICE1 (spindle and centriole associated protein 1)
- KLHL27 (kelch like family member 27)
- BTF3P11 (basic transcription factor 3 pseudogene 11)
- HADHA (hydroxyacyl-CoA dehydrogenase trifunctional multienzyme complex subunit alpha)
- CAPRIN1 (cell cycle associated protein 1)
- MDH1 (malate dehydrogenase 1)
- NR0B2 (nuclear receptor subfamily 0 group B member 2)
- TNK2 (tyrosine kinase non receptor 2)
- RFX1 (regulatory factor X1)
- SMC1A (structural maintenance of chromosomes 1A)
- AKAP9 (A-kinase anchoring protein 9)
- TSPAN3 (tetraspanin 3)
- SIGLEC8 (sialic acid binding Ig like lectin 8)
- CLEC16A (C-type lectin domain containing 16A)
- GNL3L (G protein nucleolar 3 like)
- IPPK (inositol-pentakisphosphate 2-kinase)
- RBMS1 (RNA binding motif single stranded interacting protein 1)
- GPD2 (glycerol-3-phosphate dehydrogenase 2)
- PLA2G2E (phospholipase A2 group IIE)
- SNTB2 (syntrophin beta 2)
- ITGB2 (integrin subunit beta 2)
- PRKX (protein kinase cAMP-dependent X-linked catalytic subunit)
- GUF1 (GTP binding elongation factor GUF1)
- FAM234B (family with sequence similarity 234 member B)
- P4HA2 (prolyl 4-hydroxylase subunit alpha 2)
- HSP90B1 (heat shock protein 90 beta family member 1)
- BBIP1 (BBSome interacting protein 1)
- DYRK2 (dual specificity tyrosine phosphorylation regulated kinase 2)
- BCKDHB (branched chain keto acid dehydrogenase E1 subunit beta)
- PKLR (pyruvate kinase L/R)
- CDC42 (cell division cycle 42)
- TAPBPL (TAP binding protein like)
- NR0B1 (nuclear receptor subfamily 0 group B member 1)
- GFI1 (growth factor independent 1 transcriptional repressor)
- IL16 (interleukin 16)
- ITGA2B (integrin subunit alpha 2b)
- CTSS (cathepsin S)
- DNAJB2 (DnaJ heat shock protein family (Hsp40) member B2)
- ADRA1A (adrenoceptor alpha 1A)
- MAP3K7 (mitogen-activated protein kinase kinase kinase 7)
- DTL (denticleless E3 ubiquitin protein ligase adapter)
- DPF2 (double PHD fingers 2)
- EI24 (EI24 autophagy associated transmembrane protein)
- SH3BP5 (SH3 domain binding protein 5)
- CTF1 (cardiotrophin 1)
- ADAP1 (ArfGAP with dual PH domains 1)
- SLC27A3 (solute carrier family 27 member 3)
- IFNGR1 (interferon gamma receptor 1)
- HS6ST1 (heparan sulfate 6-O-sulfotransferase 1)
- MBNL1 (muscleblind like splicing regulator 1)
- HNRNPH2 (heterogeneous nuclear ribonucleoprotein H2)
- AAK1 (AP2 associated kinase 1)
- BAIAP2 (BAR/IMD domain containing adaptor protein 2)
- SEC61A2 (SEC61 translocon subunit alpha 2)
- ADCY1 (adenylate cyclase 1)
- ZKSCAN4 (zinc finger with KRAB and SCAN domains 4)
- CTRB2 (chymotrypsinogen B2)
- ESR1 (estrogen receptor 1)
- NPY (neuropeptide Y)
- ABHD2 (abhydrolase domain containing 2, acylglycerol lipase)
- ERLIN1 (ER lipid raft associated 1)
- CACNB2 (calcium voltage-gated channel auxiliary subunit beta 2)
- CEP97 (centrosomal protein 97)
- DICER1 (dicer 1, ribonuclease III)
- PGRMC1 (progesterone receptor membrane component 1)
- AFF1 (ALF transcription elongation factor 1)
- ADAMTS7 (ADAM metallopeptidase with thrombospondin type 1 motif 7)
- PMAIP1 (phorbol-12-myristate-13-acetate-induced protein 1)
- DPM2 (dolichyl-phosphate mannosyltransferase subunit 2, regulatory)
- CFH (complement factor H)
- UTP14A (UTP14A small subunit processome component)
- IDUA (alpha-L-iduronidase)
- ADCYAP1 (adenylate cyclase activating polypeptide 1)
- LEPR (leptin receptor)

Down-regulated or lower (111):
- ACAP1 (ArfGAP with coiled-coil, ankyrin repeat and PH domains 1)
- ACKR4 (atypical chemokine receptor 4)
- ADAM28 (ADAM metallopeptidase domain 28)
- ADAM5 (ADAM metallopeptidase domain 5 (pseudogene))
- ADCK2 (aarF domain containing kinase 2)
- ADGRB3 (adhesion G protein-coupled receptor B3)
- ADI1 (acireductone dioxygenase 1)
- AICDA (activation induced cytidine deaminase)
- AKT1 (AKT serine/threonine kinase 1)
- ALDOB (aldolase, fructose-bisphosphate B)
- AMIGO2 (adhesion molecule with Ig like domain 2)
- ANKRD34C (ankyrin repeat domain 34C)
- APRT (adenine phosphoribosyltransferase)
- ARHGAP28 (Rho GTPase activating protein 28)
- ARHGAP35 (Rho GTPase activating protein 35)
- ARPP19 (cAMP regulated phosphoprotein 19)
- ATN1 (atrophin 1)
- ATP2B3 (ATPase plasma membrane Ca2+ transporting 3)
- ATP7A (ATPase copper transporting alpha)
- ATXN7L1 (ataxin 7 like 1)
- AVEN (apoptosis and caspase activation inhibitor)
- BCLAF1 (BCL2 associated transcription factor 1)
- BNIP3L (BCL2 interacting protein 3 like)
- CA12 (carbonic anhydrase 12)
- CACNA1I (calcium voltage-gated channel subunit alpha1 I)
- CACNB1 (calcium voltage-gated channel auxiliary subunit beta 1)
- CACYBP (calcyclin binding protein)
- CALU (calumenin)
- CASP3 (caspase 3)
- CBFA2T2 (CBFA2/RUNX1 partner transcriptional co-repressor 2)
- CCDC81 (coiled-coil domain containing 81)
- CCL8 (C-C motif chemokine ligand 8)
- CCN2 (cellular communication network factor 2)
- CCNC (cyclin C)
- CD27 (CD27 molecule)
- CD300A (CD300a molecule)
- CD55 (CD55 molecule (Cromer blood group))
- CD68 (CD68 molecule)
- CDC42BPA (CDC42 binding protein kinase alpha)
- CEACAM5 (CEA cell adhesion molecule 5)
- CHRNA5 (cholinergic receptor nicotinic alpha 5 subunit)
- CIAO3 (cytosolic iron-sulfur assembly component 3)
- CLINT1 (clathrin interactor 1)
- CLPX (caseinolytic mitochondrial matrix peptidase chaperone subunit X)
- CNOT8 (CCR4-NOT transcription complex subunit 8)
- CNTLN (centlein)
- COCH (cochlin)
- COX7C (cytochrome c oxidase subunit 7C)
- CPA2 (carboxypeptidase A2)
- CPNE6 (copine 6)
- CPS1 (carbamoyl-phosphate synthase 1)
- CPS1-IT1 (CPS1 intronic transcript 1)
- CREBBP (CREB binding lysine acetyltransferase)
- CRISP3 (cysteine rich secretory protein 3)
- CRK (CRK proto-oncogene, adaptor protein)
- CRYBB2P1 (crystallin beta B2 pseudogene 1)
- CSTF1 (cleavage stimulation factor subunit 1)
- CTNND1 (catenin delta 1)
- CXCR3 (C-X-C motif chemokine receptor 3)
- CYBB (cytochrome b-245 beta chain)
- CYP1A1 (cytochrome P450 family 1 subfamily A member 1)
- DEPDC5 (DEP domain containing 5, GATOR1 subcomplex subunit)
- ESRRA (estrogen related receptor alpha)
- FAM114A2 (family with sequence similarity 114 member A2)
- FAM120A (family with sequence similarity 120 member A)
- FBXO5 (F-box protein 5)
- FOXO3 (forkhead box O3)
- GGTLC2 (gamma-glutamyltransferase light chain 2)
- GJB3 (gap junction protein beta 3)
- GMNN (geminin DNA replication inhibitor)
- GNG5 (G protein subunit gamma 5)
- HAX1 (HCLS1 associated protein X-1)
- HBB (hemoglobin subunit beta)
- HBS1L (HBS1 like translational GTPase)
- HFE (homeostatic iron regulator)
- HTR2C (5-hydroxytryptamine receptor 2C)
- HTR3A (5-hydroxytryptamine receptor 3A)
- IARS2 (isoleucyl-tRNA synthetase 2, mitochondrial)
- IDH2 (isocitrate dehydrogenase (NADP(+)) 2)
- IGFBP1 (insulin like growth factor binding protein 1)
- ISL1 (ISL LIM homeobox 1)
- KHDC4 (KH domain containing 4, pre-mRNA splicing factor)
- KIFBP (kinesin family binding protein)
- LMF2 (lipase maturation factor 2)
- LSR (lipolysis stimulated lipoprotein receptor)
- MAP2K2 (mitogen-activated protein kinase kinase 2)
- MAPKAPK5 (MAPK activated protein kinase 5)
- NAXD (NAD(P)HX dehydratase)
- NR4A2 (nuclear receptor subfamily 4 group A member 2)
- NTRK2 (neurotrophic receptor tyrosine kinase 2)
- OPLAH (5-oxoprolinase, ATP-hydrolysing)
- PGRMC1 (progesterone receptor membrane component 1)
- PIGB (phosphatidylinositol glycan anchor biosynthesis class B)
- PIP4K2B (phosphatidylinositol-5-phosphate 4-kinase type 2 beta)
- PNKP (polynucleotide kinase 3'-phosphatase)
- PPID (peptidylprolyl isomerase D)
- PRDM4 (PR/SET domain 4)
- PREPL (prolyl endopeptidase like)
- PSMA7 (proteasome 20S subunit alpha 7)
- PTPN13 (protein tyrosine phosphatase non-receptor type 13)
- QTGAL (queuosine-tRNA galactosyltransferase)
- RAI14 (retinoic acid induced 14)
- RETREG2 (reticulophagy regulator family member 2)
- RPL39L (ribosomal protein L39 like)
- RXYLT1 (ribitol xylosyltransferase 1)
- STAMBP (STAM binding protein)
- STX1A (syntaxin 1A)
- TGFBR2 (transforming growth factor beta receptor 2)
- TOP2A (DNA topoisomerase II alpha)
- ZNF821 (zinc finger protein 821)
- ZNF83 (zinc finger protein 83)
